PDK2 knockdown 96h HT29
Homo sapiens, Enrichr library L1000 Kinase and GPCR Perturbations

Set type: genes differentially expressed after knockdown, knockout, mutation or overexpression of the named gene
Resource: https://clue.io/

Up-regulated or higher (300):
NUDC, POLR2J, PPP1R3A, ZNF155, PLEKHG6, SLC1A3, RAB27A, LONP1, KCNV2, H3C1, RPL7A, HNRNPA3P1, OSBP, CHMP1A, SGK2, TP53, SMCHD1, WDR25, RPS3, PRKN, DIAPH3, MTERF1, TAS2R14, CNTN5, WTAP,
ALDH1L1, SCN9A, SEPHS2, HCLS1, ZPBP, RPL13, GTPBP1, RAMP3, SIKE1, LUZP2, PRO2012, DHDDS, H2AC17, BICDL1, RPLP0, HOMER2, CTAGE1, HOXC11, ATG14, BRAF, UTRN, LPAL2, CHRNB3, WWOX, GSC2,
BET1L, DOC2A, TRAPPC6A, IFNA21, KIR3DX1, ITGA2B, CCL27, RNASE4, TSBP1, TMEM186, XIAP, RGSL1, POLR3B, PFKFB4, RUVBL2, DIAPH2-AS1, OR7E19P, GRIK2, FJX1, GNG12, H2AC16, CDX2, CDY1, LUZP1, CD63,
SPCS3, BIRC3, TNP2, CHRNB4, PRKAR2B, FARP2, CABP5, RBM34, EFNA4, H3C2, HTN1, NACA2, PDPK1, BRD7, CACNG5, COX10, PI4KB, TMEM63A, NOP14-AS1, MCM3AP, THOC1, ICA1, FOXD3, SMIM2, H3C7,
SOX14, KLHL25, NLRP1, LTB4R, EIF4E, MTMR12, PPIAL4A, ASCL2, VHL, RPS2P45, AKAP3, FAM13C, SLC25A4, H1-5, OR7A17, PTGDR, OMG, PPP4C, PLA2G3, ZNF480, CYLC1, MCF2L2, MUC7, SCTR, CDK10,
FRK, ZNF254, SART3, PTPRJ, YIF1B, DGKQ, MAGEA11, NDUFB6, RBFA, HPCAL1, TFAP4, PPIP5K1, IL5, ACSM5, NPC1L1, FOXJ2, FOXD2, POLI, C1orf50, STRN, KCNMB4, NOP16, TXLNG, RNF31, STAT6,
ADRB1, HUWE1, KNL1, TF, PSMD5, GM2A, FCAR, FBXO4, EPB41L4B, USP22, CYRIA, PLPP2, LPCAT3, PDAP1, FLJ11292, RNF32, LMX1B, CACNA1D, MTSS2, GRK2, RIF1, ASH1L, YIPF6, TLR8, ADAM20,
AKIRIN2-AS1, DNM3, SULT1B1, BNIP1, GON4L, HECW1, LHPP, DRD2, CNGB3, MASP2, CCHCR1, TAS2R16, GIMAP4, RPL18, DCAF1, LAS1L, ACADL, OAS1, ZNF518A, KIF24, PCSK7, CTC1, EIF2B5, H1-3, RPA4,
PSAP, DGKE, MED25, TUBB1, MROH9, EEF2KMT, PARVB, HMGN5, SCARB1, GAR1, TLL1, SLC11A1, ABCA2, STAMBPL1, ZNRD2, UBA1, C19orf73, RAG2, PRDM13, HNRNPAB, FLT4, TIGD6, CTIF, ARAP1, LOC100287590,
OGDH, PDE11A, ZNF484, SPI1, ADRA1A, MS4A5, GP6, ZNF814, ABR, CNTNAP3B, ZKSCAN5, OR7C1, KCNQ3, FLJ13224, PRKAG2, STYK1, ARL14, MLXIP, LATS1, H2AC13, SIRT3, HOXB9, ZNF225, GRIA3, XRCC4,
PLS1, MMS19, KLF5, ATXN3, REN, UNC5C, KHNYN, GAN, SCUBE3, GP5, PCNX2, PRY, DDX52, DNAJC11, CA8, TBC1D31, PRPS1L1, PAFAH1B2, NSD1, KLHL12, GPR35, PRUNE1, SPG7, CLEC4E, PRKAA2,
BLOC1S1, IL12B, BTBD7, KLHL36, CYB5B, KCNK7, COL4A3, ADGRL3, TTPA, IFT52, TYW2, LCOR, CAPN10, ATP12A, ANKRD36BP2, MT3, ADAM3A, GALR1, RRN3, POU4F2, FAM193A, NAA50, FAM204A, FBLN2, ABCA4

Down-regulated or lower (300):
NECTIN1, MTHFR, HAAO, SS18, LOC100288594, SETD4, RBM12B, SPATS2, STAT2, KANSL3, PPP1CB, ESYT1, TSSK1B, KCNJ6, NDFIP1, BRF1, SRR, PRDX6, LY6E, CSNK1A1, SLC5A2, ATP5F1D, TRMT44, CHST8, RDX,
KIFC3, IL17RC, TMEM14A, HUS1, UNC13A, CDADC1, GRK1, ZNF286A, MYO7B, TBX4, ZBTB5, KLF12, TIA1, KIAA0408, SLC26A1, SMG6, CHRNB2, ST8SIA2, SAFB2, HOXB3, SUZ12, GLP1R, PLAGL2, NUDT13, LRRC49,
ADAMTS7, HGSNAT, MED28, ZFTA, FBXO24, CAPN11, SF3B1, LOC100506571, MAD2L1BP, CYTH3, DARS2, DNA2, LBH, DNAAF11, ERC2, PCDHA3, SCN7A, COL13A1, MLLT10, HTR1D, CRYGB, CNTLN, MXD3, FRMD8, GRIN2C,
SPRY4, RPS15, GIPR, FKRP, WSB2, UPK3B, PTPN21, TTBK2, E2F8, GALR2, RITA1, C14ORF56, IL13, PHTF1, CALHM2, AGBL3, ZNF355P, LOC100130741, DNAAF8, IL22, IL2, HLA-DOA, EVX1, TTC31, REV1,
NRIP1, RPAIN, KSR1, PSPN, RGR, DNMT3L, CMKLR1, SLC22A17, DVL3, NXF2, FLT3LG, PLD2, KCNQ4, CLBA1, VPS8, NOX3, NSD2, IFNA2, MEN1, HIVEP3, TGFB2, NCOA3, MUC8, H3-4, CHRNA2,
TBX2, DUX1, TP53AIP1, THEM6, FOLH1B, ARL4D, CASR, GMEB1, PPFIA2, CRYBB2P1, JPT2, SCAMP4, PRX, KIAA1661, H3C6, GNAS, METTL16, SLC22A2, KRR1, CEP250, ZNF506, GDAP1L1, KIF1C, FRS3, CD180,
GGTLC2, CTF1, KPNA5, SIX5, MYCN, DZANK1, FOXL1, IFNA6, SDHC, TTLL3, RPL23A, ALPI, BNIP2, DIO1, GJC2, NOL10, FKBP2, HNF4A, MCF2, SEMA3F, LSM14A, LGALS14, MYCNOS, PPP3CB, ANKS1B,
ZSCAN26, CCDC121, CACNB4, KMT2D, SLC22A14, ZNF79, MBL1P, DRICH1, ZNF253, MTRF1, NOP56, HNRNPA3, BFSP2, PBX2, LARP1, CDC14A, PDC, EGOT, IRF4, NPHP1, FLJ21369, DKFZP434A062, EPHA5, TRPC2, TLX2,
PURG, KLK2, SPIN1, SREK1, ARSF, MRPS16, GNPDA1, NLGN3, ASCC2, STMN1, NHLH2, SAA3P, DLGAP2, HERC4, GFRA2, INHBB, RPL19, SLURP1, COBLL1, CNTFR, HOXA3, TAF1A, MMRN1, EPHA3, COG2,
ARHGAP10, TMEM41B, REEP5, SP3, POGLUT1, RPS12, NKAIN1, PPP4R4, CEBPB, PTGIR, CACNG4, H2BC14, UBE2W, BMP5, KIDINS220, NAALADL1, TUBGCP4, MYD88, ZNF337, UBE2B, MYL10, ZNF667, KRTAP5-8, MMP16, SIRT5,
NRP1, SNTB2, IGHG1, CAV2, BCCIP, KLF17P1, IQCH, LRRC20, ADSS2, POPDC2, PLSCR3, IARS2, VWA7, DCUN1D4, ANKFY1, SFT2D2, MGMT, FBXO46, ZBTB7A, NET1, ZNF3, CDC37L1, SPTSSA, DCX, TNFRSF9,
FAM153A, ZNF234, ITPR1, LIM2, TOR4A, SLC30A5, MAP2K4, RPLP1, COPS7B, GABRB3, CNN2, RPL21, ZNF813, ZSCAN32, APOBEC3G, MBOAT7, LMBR1L, CEACAM4, MRPL49, RHO, MEPE, HTR6, MYL7, ZSWIM1, POU2F2
